CPC008 MCF7 24H-ncgc00167107-01-10.0
Homo sapiens, Enrichr library LINCS L1000 Chem Pert

Set type: genes differentially expressed after treatment with a drug or compound
Resource: https://clue.io/

Up-regulated or higher (95):
- ABCD3 (ATP binding cassette subfamily D member 3)
- ADAM17 (ADAM metallopeptidase domain 17)
- ADH5 (alcohol dehydrogenase 5 (class III), chi polypeptide)
- AKIRIN2-AS1
- ALG12 (ALG12 alpha-1,6-mannosyltransferase)
- ALOX5AP (arachidonate 5-lipoxygenase activating protein)
- AMACR (alpha-methylacyl-CoA racemase)
- AMOT (angiomotin)
- ANGEL2 (angel homolog 2)
- ARHGAP19 (Rho GTPase activating protein 19)
- ARHGEF10 (Rho guanine nucleotide exchange factor 10)
- ASMTL (acetylserotonin O-methyltransferase like)
- AVEN (apoptosis and caspase activation inhibitor)
- B9D2 (B9 domain containing 2)
- BHLHE40 (basic helix-loop-helix family member e40)
- C1orf35 (chromosome 1 open reading frame 35)
- C1orf56 (chromosome 1 open reading frame 56)
- CAPN10 (calpain 10)
- CD44 (CD44 molecule (IN blood group))
- CDC42EP4 (CDC42 effector protein 4)
- CDKN1B (cyclin dependent kinase inhibitor 1B)
- CEP104 (centrosomal protein 104)
- CEP164 (centrosomal protein 164)
- CEP76 (centrosomal protein 76)
- CHPF2 (chondroitin polymerizing factor 2)
- COL4A3 (collagen type IV alpha 3 chain)
- COPZ1 (coat protein complex I subunit zeta 1)
- CPD (carboxypeptidase D)
- CTNNAL1 (catenin alpha like 1)
- CTRB2 (chymotrypsinogen B2)
- CYLD (CYLD lysine 63 deubiquitinase)
- CYP2W1 (cytochrome P450 family 2 subfamily W member 1)
- CYP51A1 (cytochrome P450 family 51 subfamily A member 1)
- DDX31 (DEAD-box helicase 31)
- DECR2 (2,4-dienoyl-CoA reductase 2)
- DNAH6 (dynein axonemal heavy chain 6)
- DPYSL3 (dihydropyrimidinase like 3)
- DTNA (dystrobrevin alpha)
- DTX2 (deltex E3 ubiquitin ligase 2)
- EPOR (erythropoietin receptor)
- ERLIN1 (ER lipid raft associated 1)
- EZH2 (enhancer of zeste 2 polycomb repressive complex 2 subunit)
- FAH (fumarylacetoacetate hydrolase)
- FAM149B1 (family with sequence similarity 149 member B1)
- FAM153A (family with sequence similarity 153 member A)
- FGFR2 (fibroblast growth factor receptor 2)
- FOXC2 (forkhead box C2)
- GABPB1 (GA binding protein transcription factor subunit beta 1)
- GAPDH (glyceraldehyde-3-phosphate dehydrogenase)
- HAVCR1 (hepatitis A virus cellular receptor 1)
- HNRNPA3 (heterogeneous nuclear ribonucleoprotein A3)
- HTR5A (5-hydroxytryptamine receptor 5A)
- IFNW1 (interferon omega 1)
- IFT74 (intraflagellar transport 74)
- IL13RA1 (interleukin 13 receptor subunit alpha 1)
- JAG2 (jagged canonical Notch ligand 2)
- KCNK5 (potassium two pore domain channel subfamily K member 5)
- KIF22 (kinesin family member 22)
- LAMP2 (lysosome associated membrane protein 2)
- LILRB3 (leukocyte immunoglobulin like receptor B3)
- LMO4 (LIM domain only 4)
- LOX (lysyl oxidase)
- MCM3 (minichromosome maintenance complex component 3)
- MPP3 (MAGUK p55 scaffold protein 3)
- NPRL3 (NPR3 like, GATOR1 complex subunit)
- NTRK2 (neurotrophic receptor tyrosine kinase 2)
- NUSAP1 (nucleolar and spindle associated protein 1)
- OGFOD1 (2-oxoglutarate and iron dependent oxygenase domain containing 1)
- OGFRL1 (opioid growth factor receptor like 1)
- PAX4 (paired box 4)
- PLCE1 (phospholipase C epsilon 1)
- PPFIBP2 (PPFIB scaffold protein 2)
- PPWD1 (peptidylprolyl isomerase domain and WD repeat containing 1)
- PROS1 (protein S)
- PRPF18 (pre-mRNA processing factor 18)
- PSMD10 (proteasome 26S subunit, non-ATPase 10)
- PTPRC (protein tyrosine phosphatase receptor type C)
- RELB (RELB proto-oncogene, NF-kB subunit)
- SLC14A2 (solute carrier family 14 member 2)
- ST8SIA3 (ST8 alpha-N-acetyl-neuraminide alpha-2,8-sialyltransferase 3)
- STK10 (serine/threonine kinase 10)
- STXBP1 (syntaxin binding protein 1)
- TALDO1 (transaldolase 1)
- TANC2 (tetratricopeptide repeat, ankyrin repeat and coiled-coil containing 2)
- TM9SF2 (transmembrane 9 superfamily member 2)
- TSKU (tsukushi, small leucine rich proteoglycan)
- WASHC3 (WASH complex subunit 3)
- ZNF407 (zinc finger protein 407)
- ZNF783 (zinc finger protein 783)
- ZSCAN5A (zinc finger and SCAN domain containing 5A)
- ZSWIM1 (zinc finger SWIM-type containing 1)
- ZWILCH (zwilch kinetochore protein)
- ZWINT (ZW10 interacting kinetochore protein)
- ZXDB (zinc finger X-linked duplicated B)
- ZXDC (ZXD family zinc finger C)

Down-regulated or lower (109):
AAK1, AASDHPPT, ABCC2, ABCC6, ACAT1, ACTB, ADGRB3, AKAP13, ALDOC, AMZ2, ANKRD2, ANXA11, APOC4, ARAP2, ARHGAP35, ARL1, ARMH3, ASGR2, ASMT, ATIC, ATOX1, ATP13A3, ATP2A3, ATP8B4, ATXN7L1,
B4GALT3, BABAM2, BAZ2A, BLVRA, BRCA2, C14orf93, C6orf62, CA5BP1, CASP10, CCL18, CD3G, CD4, CD6, CD7, CDC6, CDKN2A, CENPN, CES3, CGA, CHD3, CLDN18, CLINT1, CMPK1, CNOT4, CPNE3,
CRK, CTNND1, CXCL2, DECR1, DHX9, DSP, DUSP14, DUSP3, DYNLL1, EEF1D, ELAVL4, ELK4, EPM2A, EXOC2, FAM117A, FAR2, FKBP4, FLNA, FLT1, FN1, FOLH1, FRZB, GABRA6, GAR1, GATA3,
GCM2, GIPC1, GRTP1, GUCY1A2, H4C4, ICAM1, ICAM3, IFNA2, IQGAP1, KHDC4, KIF14, MAPKAPK2, MNAT1, NR4A2, OPLAH, P4HA2, PGGHG, PLXND1, PTMA, PTPRK, RAB27A, RAB31, RALA, RETREG2, RFX5,
RPL39L, SATB1, SIRAL2, SYPL1, TIMELESS, TM9SF3, TMEM267, UTP25, WIPF2
